IKZF1 (DataSet_01_138)
Homo sapiens, KnockTF

Method: differential expression after knockdown or knockout of a transcription factor or cofactor; direction is not given

Most changed genes, in the source's order (499):
MS4A13, TPD52L3, ANKRD2, LOC100128098, ACTC1, KLHL2, DMAC1, ABCC8, LOXL1, PTCHD3, SYT16, GIMAP4, NXPE2, EPHA2, CDPF1, PCDHA9, SOX14, WDR35, PSMA8, EDNRB, GPR12, SPRR2B, CD180, LOC646982, CADM2,
CYP39A1, LOC283392, TDO2, FKRP, SCARNA22, GABRB2, SUCLA2, GCGR, RNASE11, CD38, SCN4B, PKHD1L1, PALM2AKAP2, LOC285375, IL13RA2, CPZ, SLC6A1, ADAM30, NT5C1B, ALK, LINC02915, RPGRIP1, HBEGF, ADGRE3, SOSTDC1,
SNTG1, SLC44A4, AQP12A, C14orf39, ACTA2, EXD3, MN1, BBOX1, SDK2, RTP2, TMEM220, RTL3, MLC1, GDA, JAG1, FUT2, DEFA4, SCN9A, IL18, LHFPL6, CYP24A1, LYZL2, MAL, BCL6B, GSTA5,
NECAB2, TMPRSS12, FGF17, TMEM130, SLC15A1, IGFBP5, LOC285627, OR5AC2, S1PR1, TC2N, PMCHL1, ELSPBP1, TSHR, RFPL1S, LINC03147, USP50, VSTM4, CAV1, ASZ1, FAM30A, NLE1, CHST15, BICC1, CST9, LY6G6F,
PAGE4, AGMO, IL7R, FNDC8, TMEM255A, KCNS3, CCER1, PDE4B, FGFBP2, CTCFL, ARHGAP6, GZMA, BPIFB6, FOXO1, FEV, CLDN8, CTNNA3, MAP3K8, ACSS3, CMTM2, ATP13A5, ADAMTS5, ISX, HK3, LRRC2,
DNAJC15, PMP2, AMBP, TSC22D3, ARHGEF10, GARIN2, CAV3, UNC79, SLC16A2, IFI44L, NRP1, AJAP1, DCX, DIRAS2, HES4, CD86, PLCXD3, BHMT, LOC400456, CHI3L1, GKN1, LOC400084, BAHCC1, CPO, LRRC15,
FAM114A1, PAH, LINC00473, LINC01551, TGM4, SPATA9, DAZL, NPTX1, GALP, AKR1C4, MIAT, NEDD9, SNX9, PKD2L2, DGKI, APOA2, LGALS2, SUSD2, TNS3, CATSPERB, SLC1A3, SPACA6, PWWP3B, LOC399881, ACKR5,
HCG22, SELE, SPEM1, SPTA1, AKR1C3, UBA7, TINCR, HIVEP2, PROX1, DSC1, RTP3, PROS1, ADGRB3, BMP4, JPH4, LOC730159, NT5C1A, BHMT2, CRYBA2, C9, C20orf173, CHSY3, GABRE, ACVRL1, ACSL6,
ZNF556, RGS1, ALX3, ADCY2, TSKS, GDPD2, KCNK16, DCK, ZNF454, GPR179, SPON2, EYA4, PDGFRL, OLFM4, FLJ43390, GAS1, SCUBE2, PCDHGA5, LOC255025, RSPH10B, DMTN, RIPPLY1, NQO1, MKX, TMEM47,
DACH1, ACCS, PDE6C, AKR1C1, C3orf49, ANO1, KLF10, PTPN3, ANXA8L1, BOC, ADRB1, STYK1, C1orf210, GREM2, CD69, SULF1, FAM186A, MDS2, BDKRB2, OVOL1, ACKR2, ATL1, LOC284751, FXYD6, SYCE1,
AKR1B10, ABCA1, S1PR3, NR2F2, FGF20, TAS2R16, GAP43, ADGRL3, CATIP, LOC441177, FER1L4, TEX26, CA10, DBH, PVRIG, NPPA, FAM216B, FGF10, CPA6, GNAT1, OR51M1, HSD3B2, LCE5A, LINC02694, MAP1LC3C,
TNFRSF4, OLAH, NOG, FBP2, PRR18, SPACA7, RND3, ZBTB38, PRG4, SLC18A1, ARMC3, PAMR1, TMEM204, PPDPFL, CHI3L2, BCL6, TMEFF2, PDE9A, LOC440925, MEGF6, SYNPO2, KCNJ9, PRKCB, KRT72, CD1B,
VIL1, ITGA6, S1PR4, SGCG, WWC1, SPP1, VN1R10P, SELENOP, PPP1R26, HSPA12B, TMT1A, SKIDA1, RCN3, HTR1F, CXorf58, CDH16, DPP6, CYTIP, ZNF853, MAPK10, CLEC14A, MEGF10, APOBEC3H, RUBCNL, CDKN2B,
KCNJ6, MEPE, PLEKHG3, PBX1, FAM9B, PRRX1, CCPG1, ANKFN1, LINC00323, TSSK1B, HACD4, CYTH4, CRIP3, RHOJ, GNA14, TNFSF13, MEIS2, CC2D2A, LOC154761, MBP, SLCO3A1, SGK2, CITED1, ABCB4, PDE10A,
LINC00200, IL15, NRGN, EGR1, CLDN12, MYOM3, PYGM, GRB14, ARFGEF3, LRRC52, CUEDC1, PDX1, CST9L, DNAJB4, LDHAL6B, ACP3, LINC01465, LOC100130148, DNAH10, RPL39L, VCL, ZPBP2, TBK1, TEX19, NRCAM,
KIR2DS4, LINC00589, OR2Y1, CYP27C1, FAM13A, PRINS, IL1RAPL2, IL4R, PRDM1, DDR1, ABTB3, MYO15A, NR2F1, CD160, KCNK18, KRT79, IFIH1, BTG1, PRR35, LINC00173, DHRS9, RBM46, SLC44A3, BMPR1B, PAX5,
RPS6KL1, FAM227B, TNS4, FLRT3, SLC17A8, DENND2D, LEFTY1, GPM6B, GBE1, SSX8P, TNFSF9, LOC729467, ZBTB7C, RHOBTB1, MITF, HOXC12, HHATL, HFM1, SCN3B, LRRK2, TAMALIN, GLRA3, SHISA9, INAVA, LOC285629,
DDR2, EPB41L4A, JHY, CA13, DLX1, GALNTL6, PNLDC1, ERO1B, PRELP, MATK, FOXR1, KLHL14, GAD1, CCDC184, CCR2, FFAR3, SYT10, PDE11A, SCARNA13, STON1, GPD2, TMIE, SMIM3, CTSG, TRPM8,
KCTD1, SESN3, EFHB, CPEB4, HGF, IGFBP7, UST, EBF1, RBM47, ULBP2, IFI30, RNLS, SPMIP3, CFAP47, GCA, CEACAM3, DRD1, DGCR5, DLG2, GPAT3, CCR1, CTHRC1, RAMP2, LSAMP, SP5,
CD70, MIR1915HG, SHOX2, RFX8, ATCAY, LINC00028, CSN3, PCYT1B, LINC00470, POSTN, CEP15, SYPL1, BACE1, KRT86, NEFH, BDKRB1, BHLHE41, ACOXL, TM4SF19, FBN3, EFNB2, MYCN, TMEM213, FOXD1
